# morphine DB00295 mouse GSE15774 sample 2787

Organism: Mus musculus
Source: Enrichr library Drug Perturbations from GEO
Set type: genes differentially expressed after treatment with a drug or compound
Resource: http://www.ncbi.nlm.nih.gov/geo/

Up-regulated or higher (240):
4930432M17Rik, Acaa1b, Acat1, Acer2, Ackr2, Ada, Adipor2, Airim, Alox12b, Aloxe3, Amz1, Areg, Arrdc2, Arrdc3, Atosa, Atp5po, AU015228, B3galt5, Bhlhe40, Btg4, C1ql2, Cacna2d2, Cacng1, Calcrl, Camkk1,
Capn5, Castor1, Cavin2, Cbln4, Cbr3, Ccdc141, Cd59a, Cdcp2, Cdkn1a, Cebpb, Cep112, Cfap20, Ch25h, Chrd, Clcn1, Cldn1, Cmtm3, Creb3l4, Csrnp1, Cttnbp2, Dcaf4, Ddit4, Depp1, Dhx40, Dlg5,
Dnaaf1, Dnajc3, Dock9, Gpt, Dusp1, Dusp5, Efnb1, Ehd1, Errfi1, Esyt3, Etnppl, Exoc3l, Extl2, F3, Fabp1, Fam78a, Fbn2, Fdx2, Fntb, Fos, Frmd7, Gabrp, Gadd45g, Gal, Galnt15,
Galr2, Gata5, Gbx2, Gch1, Gdf3, Gfer, Gh, Gkap1, Gm10065, Gm9878, Gm9895, Gpr65, Gpx6, Ngb, Gzmk, Hapln2, Hif3a, Hoxd9, Hps6, Iffo2, Il33, Inhbe, Insl6, Insm2, Irak3,
Itih3, Itpripl1, Junb, Kcna5, Kcnip1, Kctd6, Klf15, Klf2, Klhl21, Lamb3, Lbhd2, Lhfpl2, LOC102639841, Lrrc19, Lrrc56, Lypla2, Lzts2, Maf1, Map3k6, Mc3r, Mchr1, Mfsd2a, Mrgpra7, Mrgprb5, Mrpl17,
Mrps22, Mthfd2, Mycbpap, Mycl, Nanos2, Ncr1, Ndn, Nedd9, Nfkbia, Nlrp6, Arc, Nostrin, Nox4, Nr0b2, Nr1d2, Nt5e, Odf4, Olig1, Or10p21, Or10q3, Or11g24, Or14c45, Or2av9, Or4a81, Or4k35,
Or5al6, Or5an6, Or5b124, Or6x1, Or8b39, Or8b54, Or8d6, Or8g2b, Pax9, Pcsk7, Pde6a, Pdk4, Phf1, Pigz, Pim3, Pisd-ps3, Pla2g1b, Plekhf1, Plin4, Plin5, Polr3e, Prl, Prl8a9, Prok2, Prss51,
Pttg1ip, Rab37, Rapgef3, Rasd1, Rasl11a, Rbks, Rbpjl, Rgcc, Rhbdd3, Rhou, Zfp36, Rraga, Rsph1, Rxfp3, Sap30, Serpina3n, Sgk1, Sh3bp2, Slc16a7, Slc17a6, Slc19a2, Slc29a3, Slc2a1, Slc35f3, Slc39a11,
Slc4a9, Slc5a4b, Smtnl1, Xdh, Sostdc1, Sox15, Spink8, St8sia6, Stab2, Stk38l, Sult1a1, Suox, Tac2, Tas2r125, Tbc1d10b, Tekt4, Tmem255a, Tmx2, Tnfrsf12a, Tnfsf9, Tppp3, Trh, Trp53inp1, Trpc7, Ttr,
Tuft1, Txnip, Umod, Uts2b, Vash2, Vasn, Vmn1r215, Washc1, Xtbd1, Zbtb38, Zbtb7c, Zfp189, Zfp472, Zfp566, Zfp941

Down-regulated or lower (360):
Trim54 Ppp1r1b S100a13 Gm19939 H4c1 Lamtor2 Lrtm2 Slc38a3 Tyro3 Slc22a20 Foxq1 Zan Pbxip1 Gm5108 Heyl Cox19 Hspb3 Hint1 Lpcat4 H2bc7 Lst1 Ctxn1 Nnat Prkcg Fam180a
Ptpn18 Aurkb H2ac12 Mmp23 Rtn2 Foxd1 Rxrg H2bc9 Npcd Pianp Dbpht2 Vgf H2ac23 Ube2v1 Spp2 Slc8a2 Snrpd2 Or2w6 Lsm7 F11r Ncaph Sertad3 Smagp Icam2 Lmod1
Or6c68 Cdk5r2 Nkx2-2 9130017K11Rik Itga5 Slc38a7 Isg20 Kcnip2 C8b Or9g10 Acsf2 Serpind1 Cacng2 Pfn1 Slc17a7 6820431F20Rik Repin1 Ppdpf Adcyap1 Tex35 Nckap5l Atp1b2 Sox10 Vtn Cyp4a12b
Oxld1 Gas2l2 Pld4 Abt1 Or51t4 Gipc1 3200001D21Rik Qser1 Or5k1 Masp2 Or1x2 Mad2l2 Nwd2 Trem2 Usp21 Cdhr1 Tlr3 H2bc13 Thra Dab2 Rps16 Cd74 Iqcg Nol6 Zfp874a
Gm9947 Tmem59l Fkbp1b Serf2 Slc6a13 Or2r11 Tph1 Aoah Nmbr Asgr1 Igsf8 Rpl34 Gm10002 Cox7c Col4a5 Eln Nacc2 Apol10b H2ac13 Mustn1 Cacng8 Tmem151a Echdc3 Gpr153 H2ac15
Gpr183 Adamtsl1 Lypd2 Pet100 Tbx1 Fcgr4 Ahrr Ptms Nfya Rpa3 Zgpat Rundc3a Stk33 Uqcr11 Akt1s1 Rcor3 Ppil4 Grcc10 Kifc2 Rpl37a Id3 H2-Aa Plekho1 Ajm1 Selenow
Tmem40 D130007C19Rik H2ac22 Micos13 Rps19bp1 Tnnc1 Sec61b Mrpl54 Adgrl1 Adamts2 Plekho2 Olfml3 Chct1 Prl7b1 Ndufa7 Zfp986 Ppp1r37 H2-Ab1 Apobec1 Nhej1 Kcnj4 Sptbn2 Tmem121b Cldn5 Tent5c
Dok5 Wnt7b Prss50 Pak6 Dlgap3 H2ac19 Tle5 Fam181b Cd209d Pigyl Clic1 Spata32 Actr3b H2bc12 Atn1 Rps15 Ptpn9 Gpr84 E4f1 Serping1 Mapk4 Spats1 H2bc22 Batf2 Uaca
Or7e169 Syndig1l Nup153 Pygm Gpm6b Pcp2 Kcnj2 Dusp14 Map3k9 C1qa Bnipl Nupr1 Relb Smim45 Scgb1a1 Prl5a1 Epn1 Zfp961 Prrc2a Or2f1b Zfp647 Mgp Hba-a1 Cyp46a1 Hes5
Col1a1 Orai3 1700001J03Rik Htr6 Gng13 Ptgds Rpl35 Plin2 Gm9966 Rtn4r Rab32 Pip5kl1 Mpp2 Psmb9 Zfp382 Btbd17 Hgs Cyp2c50 Mmp15 Plekhf2 Hbb-bt Mrps21 Cd52 Cep95 Hmga2-ps1
Hypk Thbd Efna1 Supt5 Ifitm3 Purb Samtor Necab3 Dhrsx Lyl1 Sdf2l1 Cdc34 Gngt2 Rnaseh2c Igfbp2 Agpat1 Dkkl1 Emp3 Ly6f Ly6g6d Stmn1 Avp Fgd6 Rhoc Tmem141
C230096K16Rik Phlda1 Or12k7 Eif4a1 Sox18 Ccl5 Rpl36 Psmc1 Gpr61 Anxa11 Pcolce Mrpl34 Cbr2 Rac2 Ccdc40 Tspan15 Nova2 P2ry13 Ube2s H2bc15 Npy1r Mrc1 Cox6a1 Wbp1 Nlgn3
Kif20b Gdi1 H2bc11 Xntrpc Ptgis Osr1 Mrgbp Mmp21 Gnb3 Trappc6a Or51a7 Mx2 Syt5 Ccdc12 Irgm2 Ifi44l Or4d2b R3hdm4 Erdr1x Ptprb Tie1 Vamp8 H2ac10 Ctsh Nat9
Icam1 H4c11 Crh Bcl2a1b Atoh7 Hbb-bs Tmprss7 B130024G19Rik Rapsn Zmat5 Tmprss11d Cntnap1 Mtss2 C1qc Crabp2 H2-Eb1 Pdzd2 Fau Cck Sftpc Tek Med11 Cmbl Aplp1 Capzb
Get3 Samd4b Or6b6 Hhex Ndufa2 Rasgef1b Serpinb1a Fam163b Fmod Cspg5

Study: GSE15774
